Organism: Homo sapiens
Source: Enrichr library HDSigDB Human 2021
Set type: gene signatures collected for Huntington's disease research
Resource: https://www.hdinhd.org/

Genes (45):
- ADIPOR2 (adiponectin receptor 2)
- ARHGAP11A (Rho GTPase activating protein 11A)
- ATP5F1A (ATP synthase F1 subunit alpha)
- AXDND1 (axonemal dynein light chain domain containing 1)
- CALCA (calcitonin related polypeptide alpha)
- CASP9 (caspase 9)
- CLIC6 (CLIC family member 6)
- CREB5 (cAMP responsive element binding protein 5)
- DCHS1 (dachsous cadherin-related 1)
- DCUN1D4 (defective in cullin neddylation 1 domain containing 4)
- DDX11 (DEAD/H-box helicase 11)
- DDX11L8 (DEAD/H-box helicase 11 like 8 (pseudogene))
- DDX12P (DEAD/H-box helicase 12, pseudogene)
- FLRT2 (fibronectin leucine rich transmembrane protein 2)
- GFPT2 (glutamine--fructose-6-phosphate transaminase 2)
- GHR (growth hormone receptor)
- GNAI2 (G protein subunit alpha i2)
- HAUS1 (HAUS augmin like complex subunit 1)
- HOXC4 (homeobox C4)
- HOXC5 (homeobox C5)
- HOXC6 (homeobox C6)
- KLHL2 (kelch like family member 2)
- LY6G5C (lymphocyte antigen 6 family member G5C)
- MIR124-1 (microRNA 124-1)
- NARS2 (asparaginyl-tRNA synthetase 2, mitochondrial)
- NDUFB3 (NADH:ubiquinone oxidoreductase subunit B3)
- NDUFC1 (NADH:ubiquinone oxidoreductase subunit C1)
- NRG2 (neuregulin 2)
- ORAI3 (ORAI calcium release-activated calcium modulator 3)
- PHACTR1 (phosphatase and actin regulator 1)
- PIK3C3 (phosphatidylinositol 3-kinase catalytic subunit type 3)
- PLIN1 (perilipin 1)
- PLSCR3 (phospholipid scramblase 3)
- RARRES1 (retinoic acid receptor responder 1)
- ROBO1 (roundabout guidance receptor 1)
- SLC3A2 (solute carrier family 3 member 2)
- SMC5 (structural maintenance of chromosomes 5)
- SNX24 (sorting nexin 24)
- SOX2-OT (SOX2 overlapping transcript)
- ST6GAL1 (ST6 beta-galactoside alpha-2,6-sialyltransferase 1)
- STX6 (syntaxin 6)
- TCP11L1 (t-complex 11 like 1)
- UBR5 (ubiquitin protein ligase E3 component n-recognin 5)
- ULK1 (unc-51 like autophagy activating kinase 1)
- XK (X-linked Kx blood group antigen, Kell and VPS13A binding protein)

Gene set: Locuses With Decreased DNA Methylation In Caudate Nucleus Of HD Vs Control GSE72778
Study: GSE72778
